Ezh2 Mammary gland knockout GSE70440
Mus musculus, Enrichr library RNA-Seq Disease Gene and Drug Signatures from GEO

Study: GSE70440
Set type: genes differentially expressed between conditions of a GEO RNA-seq study
Resource: http://www.ncbi.nlm.nih.gov/geo/

Up-regulated or higher (497):
Abcd3, Abhd17c, Acad9, Acly, Acsl4, Acss1, Actr2, Agfg1, Agps, Ahcyl1, Akr1a1, Aldoc, Ano1, Anp32a, Anpep, Apobec3, Arf6, Arl6ip1, Armcx4, Arpc3, Arpc5, Atp1a1, Atp5f1a, Atp5f1b, Atp5f1c,
Atp5if1, Atp5mc3, Atp5pb, Atp5po, Atp6v1c2, Atrx, Atxn7l3b, B2m, B4galnt1, Barx2, BC005537, Bcl2l14, Bcl2l15, Bclaf1, Bmi1, Bsg, Bst2, Btf3, Bzw1, Bzw2, C130074G19Rik, Calca, Calm2, Canx, Caprin1,
Cbx6, Ccnd1, Ccni, Cct2, Cct3, Cct4, Cct5, Cct7, Cct8, Cd24a, Cd2ap, Cd81, Cd82, Cd9, Cdc42, Cdc42se1, Cdh1, Cdk4, Ceacam1, Cfl1, Cggbp1, Chd4, Chmp3, Cib1, Cited4,
Cldn3, Clic1, Clint1, Clstn1, Clta, Clu, Cnbp, Cnot6, Cops2, Copz1, Coro2a, Cox4i1, Cox6b1, Cox6c, Cox7a2l, Cox8a, Coxfa4, Cp, Cpd, Crabp2, Cracr2b, Crip2, Csn1s1, Csn1s2a, Csn2,
Csn3, Csnk1a1, Csrp1, Ctnna1, Ctnnb1, Cxadr, Cyp1b1, Nopchap1, Dapk1, Dazap2, Dbi, Ddx3x, Ddx5, Dgat2, Dnaja2, Dnajc7, Dsg2, Dstn, Dtx3l, Dynll2, Eef1b2, Eef1d, Eef1g, Eef2, Efhd2,
Egr1, Ehf, Eif1ax, Eif2a, Eif3a, Eif3e, Eif3f, Eif3h, Eif3i, Eif3k, Eif4a1, Eif4b, Eif4g2, Eif4h, Eif5a, Elf5, Eno1b, Epb41l4b, Epcam, Erbb3, Erbin, Esrp1, Etv6, Ezr, F11r,
Fads1, Fads2, Fam20a, Fam20c, Fam3c, Fasn, Fau, Fcgbp, Fkbp4, Fnbp1l, Foxo3, Frmd6, Fth1, Fxyd3, G0s2, Gapdh, Gata3, Gbp2, Gbp3, Gdi2, Gjb2, Gjb6, Gm10163, Gm10182, Gm10709,
Atp6-ps, Gm12191, Gm13456, Gm13841, Gm15459, Gm15501, GM20390, Gm20716, Gm21596, Gm28438, Gm29216, Gm2a, Gm5641, Gm5869, Gm7336, Gm8210, Gm9794, Gm9843, Gnai3, Gnb1, Golph3, Gpx4, Grhl1, Gtf2i, H1f0,
H2-K1, H2-Q4, H2-Q6, H2az1, H3f3b, Hdgf, Hhipl2, Hint1, Hmgb1, Hnrnpa2b1, Hnrnpa3, Hnrnpab, Hnrnpc, Hnrnph1, Hnrnpk, Hnrnpl, Hnrnpm, Hnrnpu, Hsp90ab1, Hsp90b1, Hspa9, Id2, Igbp1, Igfbp5, Iigp1,
Ipo5, Ipo7, Iqgap1, Irx1, Irx2, Irx3, Itga6, Itm2b, Jarid2, Kcnn4, Kit, Kpnb1, Krt18, Krt19, Krt8, Lamp2, Laptm4a, Ldb1, Lmo4, Lpp, Lum, Ly6e, M6pr, Mal2, Map3k1,
Marcks, Marcksl1, Matr3, Met, Metap2, Mfsd6, Mgst1, Mims2, Mki67, mt-Atp6, mt-Co1, mt-Co2, mt-Co3, mt-Cytb, mt-Nd1, mt-Nd2, mt-Nd3, mt-Nd4, mt-Nd5, mt-Nd6, Mt1, Mt2, Mtch1, Muc15, Muc4,
Mup10, Mup18, Myc, Myl9, Mylk, Naa50, Naca, Nadk, Nap1l1, Ndufv2, Nedd4, Nfib, Nfkbia, Nherf1, Noct, Nono, Nop53, Notch1, Npm1, Ca2, Nrep, Nucks1, Nucleolin, Nudt4, Oasl2,
Ogfrl1, P4hb, Pabpc1, Paics, Parp14, Parp9, Pcbp2, Pdcd4, Pdha1, Pdia3, Pfdn5, Pfn1, Phlda1, Pigr, Pik3r1, Plb1, Plet1, Pls3, Plxnb2, Pomp, Ppib, Ppp1cb, Prdx1, Prdx2, Psma1,
Psma6, Psma7, Psmb1, Psmb8, Psmc3, Psme1, Psme4, Ptbp3, Ptma, Ptprf, Ptprk, Pum2, Purb, Qars1, Rab1a, Rack1, Rad21, Ralgds, Raly, Ran, Rassf3, Rbbp4, Rbm39, Rbp1, Rcc2,
Rflnb, Rgs16, Rgs5, Rhoq, Rhou, Rigi, Rin2, Rpl10a, Rpl10a-ps1, Rpl13a, Rpl14, Rpl18a, Rpl21, Rpl22, Rpl22l1, Rpl23, Rpl23a-ps3, Rpl24, Rpl32, Rpl35, Rpl36a, Rpl36al, Rpl37, Rpl39, Rpl4, Rpl6,
Rpl7, Rpl7a, Rpl8, Rplp0, Rplp1, Rplp2, Rps10, Rps11, Rps12-ps3, Rps12l1, Rps14, Rps15, Rps15a, Rps16, Rps17, Rps2, Rps2-ps10, Rps20, Rps21, Rps24, Rps25, Rps26, Rps3, Rps3a2, Rps3a3,
Rps4x, Rps5, Rps6-ps4, Rps7, Rps9, Rspo1, Rtcb, Rtn4, Scd1, Scd2, Sdcbp, Selenop, Serbp1, Sesn3, Sf3b1, Sf3b2, Sfpq, Sft2d2, Sh3bp5, Sidt2, Skp1, Slc12a2, Slc25a3, Slc30a4, Slc38a2,
Slc38a6, Slc39a14, Slc43a2, Slc44a1, Slmap, Smarcd2, Sorl1, Sox10, Sox4, Sox9, Spint2, Spns2, Sppl2a, Srebf1, Srsf1, Srsf2, Srsf6, Ssb, St14, Stat1, Stat5a, Stmn1, Sub1, Syncrip, Tab2,
Taldo1, Tap1, Tap2, Tapbp, Tardbp, Tax1bp1, Tceal9, Tcp1, Tfap2c, Tfrc, Tgfb2, Tgfb3, Thrsp, Tjp3, Tkt, Tm9sf3, Tmbim6, Tmem123, Tmem176a, Tmem176b, Tmem59, Tmpo, Tmsb4x, Tnfrsf21, Tnks2,
Top2a, Top2b, Tpd52, Trim2, Trim28, Trps1, Tubb5, Txn1, Ubd, Uqcrc2, Uqcrh, Vamp8, Vars1, Vgll4, Wfdc18, Xbp1, Ywhae, Zfand5, Zfp207, Zfp36l1, Zfp36l2

Down-regulated or lower (499):
Ablim1, Acaca, Acad11, Acox1, Acp5, Acsl1, Acta1, Acta2, Actb, Actg1, Actn3, Adam15, Adamts2, Adcy5, Adgre5, Adgrf5, Adipoq, Adipor2, Aebp1, Ahcyl2, Ahnak, Akap12, Akr1b1, Akt2, Alas1,
Alas2, Aldh6a1, Aldoa, Amotl2, Amy1, Angptl2, Angptl4, Anxa1, Anxa2, Anxa5, Anxa6, Aoc3, Ap2a2, Ap2m1, Apcdd1, Aplp2, Apoe, Apol6, App, Aqp1, Art3, Arxes2, Atf5, Atp1a2, Atp2a1,
Atp2b4, Atp5mg, Atp6v0c, Atp9a, Axl, B3galt2, B4galt1, Bgn, Bmp3, Bnip3, Btn1a1, C1ra, C1s1, C2, C4b, Ca3, Cacna1s, Capn2, Casq1, Cat, Cav1, Cavin1, Cavin2, Cbx3, Ccdc80,
Ccl6, Ccnd2, Cd248, Cd300lg, Cd36, Cd59a, Cd74, Cebpa, Cep85, Ces1d, Cfb, Cfd, Chchd2, Chd9, Chp1, Chrdl1, Cidea, Cidec, Ckm, Clic4, Cmya5, Col14a1, Col15a1, Col18a1, Col1a1,
Col1a2, Col3a1, Col4a1, Col4a2, Col5a1, Col5a2, Col5a3, Col6a1, Col6a2, Col6a3, Cped1, Crat, Csf1r, Cst3, Ctsb, Ctsd, Ctsl, Ddr2, Deptor, Des, Dlc1, Dnajb6, Dpt, Dram1, Dst,
Dusp3, Dynlt1b, Ebf1, Ecm1, Eef1a1, Eef1a2, Eepd1, Ehd1, Ehd2, Eif1, Eif4a-ps4, Eif4ebp1, Eif4g1, Emp1, Eno1, Eno3, Epas1, Epb41l2, Ephx2, Esyt1, Extl3, Fabp3, Fabp4, Fads3, Fah,
Fam13a, Fbln2, Fbn1, Fcgrt, Fgf10, Fgfrl1, Fitm2, Fkbp9, Flna, Fmr1, Fn1, Fndc1, Fndc3b, Fry, Fstl1, Ftl1, Fzd4, G6pdx, Gaa, Gas7, Gda, Ghr, Glb1l2, Glul, Glycam1,
Rpl15-ps6, Gm10053, Gm10123, Gm10177, Gm10221, Gm10275, Gm10288, Uba52rt, Gm12715, Gm12918, Gm15500, Gm17383, Gm21092, Gm28439, Gm4366, Gm6136, Rps7-ps3, Gm7536, Gm8226, Gm8355, Gm8730, Gm8797, Gm9385, Gnai1, Gpam,
Gpx3, Grina, Gsn, Gstm1, Gvin1, H2-D1, H3f3a, H3f3a-ps2, H6pd, Hadhb, Hba-a1, Hba-a2, Hbb-bs, Hbb-bt, Heg1, Hipk2, Hmgcs2, Hmgn2, Hnrnpa1, Hnrnpf, Hsd17b4, Hsp90aa1, Hspa8, Hspg2, Htra1,
Htra3, Ifi27l2a, Igf1, Igfbp3, Igfbp7, Il4ra, Il6st, Iqsec1, Itga7, Itih5, Ivns1abp, Kirrel1, Lalba, Lama4, Lamb1, Lamc1, Lao1, Laptm5, Lars2, Ldha, Lep, Lgals1, Lgals3bp, Lipe, Lpgat1,
Lpin1, Lpl, Lrg1, Lrp1, Lrrc58, Ltbp4, Lyz2, Man2a2, Map1lc3b, Map4, Mbp, Mcam, Mest, Tmt1a, Mfge8, Mfn2, Mgll, Mgst3, Mmd, Morf4l1, Mpz, Mrc1, Msn, Myadm, Mybpc1,
Mybpc2, Mycbp2, Myh1, Myh2, Myh4, Myh9, Myl1, Mylpf, Myl12a, Myl6, Myo1c, Myom1, Myoz1, Nabp1, Ndrg2, Neb, Net1, Nfe2l1, Nid1, Nme2, Nnat, Nphs1, Npr3, Nrap, Nrp1,
Ntrk2, Obscn, Odc1, Ogdh, Ormdl3, Palld, Pakap, Palmd, Pank3, Pck1, Pcx, Pde3b, Pde4dip, Pdk4, Pdzd2, Pfkfb3, Pfkm, Pgam1, Pgk1-rs7, Pgm2, Phgdh, Phldb1, Pi16, Pkm, Plaat3,
Plec, Plin1, Plin4, Plpp3, Pltp, Pmepa1, Pmp22, Pnpla2, Por, Postn, Ppfibp1, Ppia, Ppp1r2, Prelp, Prkar2b, Prnp, Prps1, Psap, Ptp4a1, Pvalb, Pygm, Rab18, Rarres2, Rasa3, Retnla,
Rgl1, Rhoa, Rock2, RP24-545I11, Rpl10, Rpl10-ps1, Rpl10-ps3, Rpl11, Rpl13, Rpl15, Rpl15-ps3, Rpl17, Rpl19, Rpl23a, Rpl27-ps3, Rpl27a, Rpl28, Rpl28-ps1, Rpl29, Rpl3, Rpl30, Rpl30-ps9, Rpl31, Rpl31-ps8, Rpl34-ps1,
Rpl35a, Rpl36, Rpl39-ps1, Rpl41, Rpl6l, Rpl7a-ps11, Rpl9, Rpl9-ps6, Rps12, Rps13, Rps13-ps1, Rps15a-ps7, Rps16-ps2, Rps18, Rps19, Rps23, Rps23-ps1, Rps25-ps1, Rps27, Rps27a, Rps28, Rps29, Rps3a1, Rps6, Rps8,
Rpsa, Rpsa-ps10, Rrbp1, Ryr1, S100a11, Scp2, Serinc3, Serpine1, Serpinf1, Serping1, Serpinh1, Sfrp5, Sh3pxd2a, Sik2, Slc1a3, Slc1a5, Slc25a5, Slc27a1, Slc34a2, Slc5a3, Slc7a10, Slit3, Smoc1, Smpd3, Sncg,
Snrk, Sod3, Sorbs1, Sort1, Sparc, Spon1, Spp1, Sptan1, Sptbn1, Sqstm1, Srp54a, Srp54b, Srpra, Steap4, Sulf2, Sumo2, Svep1, Synpo2, Tacc1, Tagln2, Tenm4, Tgfbr2, Tgm2, Tgoln1, Thbs1,
Thbs2, Timm23, Timp2, Timp3, Tln1, Tmcc3, Tmed2, Tmem43, Tmem45b, Tnnc2, Tnni2, Tnnt3, Tns1, Tns2, Tnxb, Tpm1, Tpm2, Tpm3, Tpt1, Tpt1-ps3, Trarg1, Trf, Trp53inp2, Ttn, Tuba1a,
Tuba1b, Txnip, Uba52, Ubb, Ubc, Ube2v1, Ucp2, Utrn, Vcl, Vcp, Vegfa, Vim, Vsir, Wap, Wfdc12, Xdh, Xirp2, Ybx3, Ywhab, Ywhag, Ywhaq, Zeb2, Zfp106, Zyx
